# LJP009 MCF7 24H-PF-3758309-1.11

Organism: Homo sapiens
Source: Enrichr library LINCS L1000 Chem Pert
Set type: genes differentially expressed after treatment with a drug or compound
Resource: https://clue.io/

Up-regulated or higher (80):
ABLIM1, ACKR3, ADIPOQ, ADIRF, AKR1B10, AMIGO2, ANKRD10, BMP2, BTG2, CCN2, CCND2, COL15A1, COL4A1, CPD, CRELD2, CXCL11, DHRS2, DSP, DUSP5, ENPP1, FABP4, FHL1, GAGE3, GBP2, GFUS,
GOLGA8B, H1-2, H2AC6, H2BC12, H2BC8, H3C10, HEY1, HSPA1A, ID3, IFI27, IFRD2, IL32, ISG20, ITGA6, KDM2A, KRT18, KRT7, LAMA3, LAMC2, LRP4, LRP8, MAMLD1, MMP7, MYO5C, NEBL,
NFKBIA, NR3C1, P4HTM, PDE8B, PIP, PLEC, PON2, PTP4A1, RFX5, ROBO1, SAT1, SCG2, SCGB2A2, SOX9, SQSTM1, STAT1, SVIL, TAP1, TBX3, TCIM, TCTN1, TFAP2B, THBS4, TM4SF1, TNFAIP2,
TPD52, TSC22D1, TSKU, VDAC1, XIST

Down-regulated or lower (94):
- PCCB (propionyl-CoA carboxylase subunit beta)
- NDRG2 (NDRG family member 2)
- ARMCX1 (armadillo repeat containing X-linked 1)
- TPBG (trophoblast glycoprotein)
- HMGB2 (high mobility group box 2)
- MATN2 (matrilin 2)
- SPINK1 (serine peptidase inhibitor Kazal type 1)
- CDKN2C (cyclin dependent kinase inhibitor 2C)
- PCNA (proliferating cell nuclear antigen)
- PRG2 (proteoglycan 2, pro eosinophil major basic protein)
- TNFSF10 (TNF superfamily member 10)
- GINS2 (GINS complex subunit 2)
- CFH (complement factor H)
- DLK1 (delta like non-canonical Notch ligand 1)
- SMC4 (structural maintenance of chromosomes 4)
- SPOCK1 (SPARC (osteonectin), cwcv and kazal like domains proteoglycan 1)
- C7 (complement C7)
- MMP9 (matrix metallopeptidase 9)
- NREP (neuronal regeneration related protein)
- DPYSL2 (dihydropyrimidinase like 2)
- CLEC11A (C-type lectin domain containing 11A)
- PCLAF (PCNA clamp associated factor)
- PDLIM1 (PDZ and LIM domain 1)
- RRM1 (ribonucleotide reductase catalytic subunit M1)
- ANPEP (alanyl aminopeptidase, membrane)
- COL8A2 (collagen type VIII alpha 2 chain)
- BMP4 (bone morphogenetic protein 4)
- HOXB2 (homeobox B2)
- ITGAE (integrin subunit alpha E)
- BEX1 (brain expressed X-linked 1)
- SNRPB (small nuclear ribonucleoprotein polypeptides B and B1)
- STMN1 (stathmin 1)
- CXCL14 (C-X-C motif chemokine ligand 14)
- PDP1 (pyruvate dehydrogenase phosphatase catalytic subunit 1)
- ATP5ME (ATP synthase membrane subunit e)
- TCN1 (transcobalamin 1)
- TYMS (thymidylate synthetase)
- NPTX2 (neuronal pentraxin 2)
- PFDN4 (prefoldin subunit 4)
- RNASE4 (ribonuclease A family member 4)
- FGFR3 (fibroblast growth factor receptor 3)
- S100A8 (S100 calcium binding protein A8)
- CD58 (CD58 molecule)
- PLK1 (polo like kinase 1)
- MCM5 (minichromosome maintenance complex component 5)
- NAV3 (neuron navigator 3)
- TMSB15A (thymosin beta 15A)
- FIS1 (fission, mitochondrial 1)
- TSPAN6 (tetraspanin 6)
- CA2 (carbonic anhydrase 2)
- PLAAT4 (phospholipase A and acyltransferase 4)
- TP53 (tumor protein p53)
- EBP (EBP cholestenol delta-isomerase)
- LMNB1 (lamin B1)
- FADS1 (fatty acid desaturase 1)
- CYP4B1 (cytochrome P450 family 4 subfamily B member 1)
- BDH1 (3-hydroxybutyrate dehydrogenase 1)
- RNASE1 (ribonuclease A family member 1, pancreatic)
- PLAGL1 (PLAG1 like zinc finger 1)
- S100A9 (S100 calcium binding protein A9)
- MAL (mal, T cell differentiation protein (MAL blood group))
- PROM1 (prominin 1)
- CLC (Charcot-Leyden crystal galectin)
- TOP2A (DNA topoisomerase II alpha)
- ENPP2 (ectonucleotide pyrophosphatase/phosphodiesterase 2)
- CENPU (centromere protein U)
- CTSH (cathepsin H)
- KIF20A (kinesin family member 20A)
- SPARC (secreted protein acidic and cysteine rich)
- HPRT1 (hypoxanthine phosphoribosyltransferase 1)
- USP1 (ubiquitin specific peptidase 1)
- TRMT5 (tRNA methyltransferase 5)
- KIAA0930 (KIAA0930)
- TMEM176B (transmembrane protein 176B)
- IGFBP2 (insulin like growth factor binding protein 2)
- AOC1 (amine oxidase copper containing 1)
- HLA-DRA (major histocompatibility complex, class II, DR alpha)
- OLFM4 (olfactomedin 4)
- GTPBP8 (GTP binding protein 8)
- TMEM176A (transmembrane protein 176A)
- LIG1 (DNA ligase 1)
- MPO (myeloperoxidase)
- CXCL12 (C-X-C motif chemokine ligand 12)
- SUMO3 (small ubiquitin like modifier 3)
- TES (testin LIM domain protein)
- CSTA (cystatin A)
- POLE2 (DNA polymerase epsilon 2, accessory subunit)
- H4C3 (H4 clustered histone 3)
- BLOC1S1 (biogenesis of lysosomal organelles complex 1 subunit 1)
- RPS21 (ribosomal protein S21)
- LMO2 (LIM domain only 2)
- DLC1 (DLC1 Rho GTPase activating protein)
- PLIN2 (perilipin 2)
- PHGDH (phosphoglycerate dehydrogenase)
